Gene set: Active Inactive Systemic Juvenile GSE147608 2
Species: Homo sapiens
Database: Enrichr library RNAseq Automatic GEO Signatures Human
Study: GSE147608
Set type: genes differentially expressed between conditions of a GEO RNA-seq study

Up-regulated or higher (250):
AC012314.1, AC012314.2, AC012314.3, AC012314.4, AC012314.5, AC012314.6, AGTRAP, ALDOA, AP003419.11, APRT, ARL6IP4, ARLN, ARPC3, ATP5F1C, ATP5MC3, ATP5MG, ATP5MJ, ATP5PF, ATP6AP1, ATP6V1F, ATP6V1G1, BCCIP, BLOC1S1, BLVRA, BLVRB,
BST2, BUD31, C19orf38, CCND3, CCT7, CCT8, CD14, CD37, CD52, CD63, CDC34, CDK5RAP3, CFL1, CHMP6, CIAO2A, CLCN7, CLEC4A, CLIC1, CNPPD1, CNPY3, COPE, CORO1A, COX14, COX4I1, COX6A1,
COX8A, CSK, CST3, CYBA, CYC1, DBI, DDOST, DDX41, DEDD2, DGAT1, DHRS7, DOK2, DYNLL1, EDF1, EEF1D, EIF3G, EIF3I, EIF3K, EIF3M, EIF4A1, EIF4E2, ELOB, ELOVL1, ENO1, FAM32A,
FAU, FBL, FTL, GHITM, GMFG, GPSM3, GPX1, GSTP1, HAX1, HK1, HSD17B4, IDH1, IDH3B, IFITM3, ING4, IRAK1, IRF1, ITGAM, LAMP1, LAMTOR4, LAMTOR5, LGALS1, LMAN2, LSM6, MAP2K3,
MDH2, MGST2, MIF, MRPS21, MSRB1, MTCH1, MYL6, NAGK, NBPF14, NCF1, NCF1C, NDUFA1, NDUFA8, NDUFB9, NDUFS2, NDUFV1, NHP2, NPTN, OAZ1, PCMT1, PDIA6, PDXK, PFDN5, PGAM1, PGLS,
PHB1, PLEKHB2, PLEKHO2, POMP, PPIB, PRDX1, PRDX3, PRDX5, PRELID1, PSMA2, PSMA7, PSMB3, PSMB6, PSMB8, PSMC5, PSMD4, PSTPIP1, PYCARD, RAB34, RACK1, RBP7, RBX1, RNASEK, RNF114, RNH1,
RPL13, RPL14, RPL18, RPL18A, RPL23, RPL24, RPL27, RPL27A, RPL28, RPL29, RPL30, RPL35, RPL36, RPL37A, RPL38, RPL8, RPLP0, RPLP1, RPLP2, RPS11, RPS14, RPS15, RPS18, RPS19, RPS2,
RPS20, RPS28, RPS3, RPS5, RPS8, RPS9, RPSA, RTCB, S100A4, S100A6, S100A9, SARS1, SAT2, SCPEP1, SDF2, SDHB, SDHD, SEC61B, SERF2, SERPINB6, SF3B5, SIRT7, SLC75A1, SLC7A7, SNHG32,
SNRPD3, SNU13, SNX17, SPG21, SQOR, SSR4, STAT5A, STK40, STUB1, STX10, SUMO2, SYF2, SYNGR2, TAGLN2, TALDO1, TIMM8B, TIMMDC1, TIPE2, TKT, TMED1, TMEM11, TMEM205, TMEM219, TMSB10, TMSB4X,
TMUB2, TOMM7, TPD52L2, TPI1, TRAPPC2L, TRIM8, TSG101, TSPO, TUFM, TXNRD1, UBA52, UBA7, UBB, UBC, UNC93B1, UQCR11, UQCRH, UQCRQ, USF1, USP22, VAMP8, VCP, WBP2, WDR83OS, XRCC6

Down-regulated or lower (250):
ABCC9, ABHD12B, ACSF3, ACSM2A, ACSM2B, ACVR2B, ADAM28, ADAT2, ADD2, ADH4, AK5, AKR1B15, AL023806.1, ALG9, ANK1, ANKEF1, ANKRD20A19P, ANO8, AOX2P, AR, ARHGAP28, ARHGEF9, ARL10, ARMCX2, ARMCX4,
ASPA, ATXN3, BDH1, BX004987.1, C22orf46P, CABP5, CALB1, CAPS2, CASTOR3P, CCDC171, CCDC80, CD40LG, CECR7, CEP126, CFAP69, CFAP92, CFAP97, CLUHP3, CMSS1, COBLL1, COG6, COL19A1, CORO2B, CSPG4P12, CSRP2,
CSTPP1, CTC-281F24.3, CYB5R5, CYP46A1, DGKA, DIPK2B, DLG3, DMAC2, DNAH11, DNAL1, DOK6, DPY19L2P2, DZIP3, ECHDC2, EFCAB5, EFHC1, EPB41L4A, ERVW-1, ESRP2, FAM111B, FAM120C, FAM47E, FASLG, FBLN1, FBXO15,
FBXO48, FCRL5, FGF13, FIRRM, FYB2, GABRB2, GABRP, GGNBP1, GJA3, GOLGA2P5, GOLGA6L9, GOLGA8J, GPR137C, GSTM2, GSTO2, HACD3, HAVCR1, HELB, HEMGN, HEMK2, HHLA1, HLA-L, HNRNPA3P15, HOOK1, HYKK,
IKZF4, IRAK1BP1, ITK, KATNAL1, KATNAL2, KCNC4, KCND3, KCNJ6, KIAA1671, KIR2DS4, KIR3DX1, KLHL3, KLRD1, LAMA4, LCN15, LINC00680, LINC02898, LMLN, LMO7, LRRK1, LTBP3, MACC1, MCM8, MDC1, METTL8,
MLYCD, MOK, MPIG6B, MT-ATP6, MT-ATP8, MT-ND1, MT-ND2, MT-ND4, MT-ND4L, MT-ND5, MT-ND6, MTND6P4, MTRFR, MYLK, MYOM3, MYORG, NBPF1, NBPF3, NCKAP1, NDUFA5, NEGR1, NFX1, NIBAN3, NOS1, NUMBL,
NUTM2HP, OBSCN, OLA1P3, OTUD7B, PASK, PAX5, PBX1, PDE3A, PLA2G7, PLCL1, PLEKHA1, POFUT3, POLR1HASP, POTEC, POU2AF1, PPP2R1B, PPP2R2B, PRDM11, PRRG3, PRSS23, PSIP1, PTCHD1, PTPN3, PXYLP1, RGMA,
RHOH, RIC3, RP11-1023L17.1, RP11-10O17.1, RP11-124L9.2, RP11-12A20.7, RP11-308D16.2, RP11-453N18.1, RP11-460G11.2, RP11-693N9.2, RP5-1063M23.3, RPL23AP7, RTKN2, SALL2, SBK1, SCGB3A2, SEPTIN4, SEPTIN7P2, SHC4, SHISA9, SHISAL2A, SLC16A7, SLC2A1, SLC2A11, SLC35E4,
SLFN12L, SPDYE3, SPIN2A, SPTLC3, ST8SIA1, STARD9, STK33, STUM, STXBP1, SYNPO, SYT17, TESPA1, TEX9, TMEM116, TMEM130, TNIP3, TOGARAM2, TPH2, TPTEP1, TTC34, TTC7B, TXLNB, UGT8, UNC80, UQCC1,
USP54, UTS2B, WFDC1, WNT16, WTIP, ZDHHC14, ZEB1, ZKSCAN3, ZNF365, ZNF37BP, ZNF44, ZNF471, ZNF480, ZNF493, ZNF519, ZNF542P, ZNF558, ZNF571, ZNF585A, ZNF66, ZNF675, ZNF695, ZNF773, ZNF774, ZNF83
